Organism: Mus musculus
Source: Enrichr library RNAseq Automatic GEO Signatures Mouse
Set type: genes differentially expressed between conditions of a GEO RNA-seq study

Up-regulated or higher (249):
Aasdhppt, Abcc5, Acss1, Actl6a, Afap1l1, Agmat, Amd1, Anp32b, Apcdd1, Apex1, Ascl2, Atad3a, Atic, Axin2, Bcas2, Bop1, Bysl, C1qbp, C87414, Ccdc34, Ccdc86, Cct3, Cdca7, Cdk4, Cenps,
Cited1, Cldn2, Clic6, Cps1, Cse1l, Cyb5r1, Ddx21, Ddx27, Dipk1b, Dnajc2, Dok7, Dph2, Dtymk, Dut, E2f1, Ebna1bp2, Ect2, Efna4, Eif1ax, Eif2b3, Eif2s1, Ephb2, Ephb3, Esrrg, Exosc2,
Fbl, Fen1, Fgfrl1, Fignl1, Ftsj3, G3bp1, Gars1, Get1, Gm10182, Gm14494, Gm5475, Gnb1l, Gnl3, Grwd1, Gtpbp4, Gsr, Hacd3, Heatr3, Hirip3, Hmga1, Hmgb1, Hmgb1-ps2, Hmgn1, Hnrnpab, Hopx,
Hpdl, Hsp90aa1, Hspa14, Hspbp1, Hspd1, Hunk, Ifrd2, Igfbp4, Impa2, Impdh2, Irf2bp1, Isyna1, Jaml, Kcne3, Kcnq1, Khdc1a, Klhl8, Lect2, Lef1, Lipt2, Lrig1, Lsm2, Ltv1, Lyar, Mak16,
Mcat, Mcm2, Mcm3, Mcm4, Mcm5, Mcm6, Mcm7, Memo1, Mettl1, Mif, Mrpl38, Mrps22, Mrto4, Msi1, Msx1, Mtbp, Mthfd1, Mthfd1l, Mybbp1a, Mycl, Naa10, Naa50, Nadk2, Naf1, Nasp,
Neto2, Nhp2, Nob1, Noc2l, Myc, Nolc1, Nop2, Nop56, Nop58, Npm1, Nr2c2ap, Nsun2, Nucleolin, Nup93, Nutf2-ps1, Pa2g4, Pbk, Pclaf, Pdf, Pes1, Pgam5, Pgk1-rs7, Pkdcc, Pla2g5, Pmm1,
Pno1, Pold2, Ppan, Ppat, Prmt1, Prmt5, Prpf19, Prps2, Ptma, Pwp2, Ran, Ranbp1, Rangap1, Rangrf, Rcc1l, Rfc4, Rgcc, Riox1, Rnf149, Rnf32, Rnf43, Rpf2, Rpl12, Rrm2, Rrp12,
Rrp15, Rrp9, Rrs1, Rsl1d1, Ruvbl2, Selenoh, Serbp1, Set, Sh2d4a, Shisa2, Shmt2, Sinhcaf, Skp2, Slc11a2, Slc16a11, Slc19a2, Slc38a1, Slc39a14, Smpd4, Smyd2, Snrpd1, Snrpf, Snu13, Soat1, Sorbs2,
Sox9, Spag5, Srm, Srsf7, Stip1, Stk39, Stmn1, Sypl1, Tcaf2, Tcf7, Tcof1, Tgfbr2, Tgif2, Thoc3, Timm50, Timm8a1, Tmem201, Tnfrsf19, Tomm20, Tomm40, Tomm5, Trim27, Trim28, Trmt61a, Trmt9b,
Tspan12, Tuba1b, Tubb2b, Tubb5, Tubg1, Tyms, U2af1, Ube2c, Uhrf1, Umps, Vars2, Wdr18, Wdr36, Wdr43, Wdr5, Wdr55, Wdr75, Wdr77, Wwp1, Rad51, Yars2, Ybx3, Zmynd19, Znrd2

Down-regulated or lower (250):
1810055G02Rik, Abcb9, Abcd1, Abr, Ccr9, Adap1, Agpat3, Akr1b7, Aldh1l1, Ank3, Aplp1, Apoa1, Apoa4, Apob, Apol10a, Apol7a, Arfgap3, Arhgap18, Arhgef2, Arid3a, Asap2, Atl2, Atp6v0a2, AY761184, Bach2,
Bag3, Baiap2l1, Bambi-ps1, Barx2, BC025446, Bet1, Birc3, Bmal1, Bmf, Bnip5, Bpgm, Cblc, Ccl28, Ccng2, Cdc42ep5, Ceacam20, Cgn, Chka, Cidec, Clca4a, Clcn2, Cldn23, Clrn3, Cpeb2, Cpne2,
Creb3l2, Cyfip2, Cyp3a44, Cyp4f16, D5Ertd579e, Dab1, Dact2, Ddhd2, Dedd2, Defa21, Defa23, Defa29, Defa38, Defa41, Defa43, Defa5, Dennd2d, Dgka, Dnase1, Dop1b, Edem1, Efnb1, Efnb2, Ell, Entpd8,
Eps8, Eps8l2, Erbb2, Erbb3, Ergic2, Etv3, Fam3b, Fbxl5, Fgd6, Frk, G6pc1, Gal3st2b, Galnt6, Gata5, Gcnt2, Gdpd2, Gimap3, Gimd1, Gjb1, Gk, Gm13722, Gmip, Golph3l, Gpcpd1, Gpr151,
Gpr39, Gprc5a, Gramd1b, Gramd2a, Gramd2b, Gtpbp2, H2-Q5, H2ac18, Hps5, Igfbp3, Ighv1-22, Ighv1-26, Ighv14-3, Ighv5-12, Ighv5-6, Ighv6-6, Igkv1-110, Igkv2-109, Igkv6-32, Ikbke, Il22ra1, Il2rg, Ipmk, Irak2, Irf4,
Itga3, Itgal, Itgb7, Itpk1, Itpkc, Itpr1, Jak2, Jchain, Kalrn, Khnyn, Kif21b, Klf4, Klf6, Krt20, Liph, Litaf, Lpar3, Lrrc1, Lrrc66, Lrrc75a, Ltb4r1, Ltb4r2, Ly6m, Lyn, Mafk,
Max, Mep1b, Mfsd2a, Mical1, Mmp9, Mob3c, Mptx2, Muc13, Muc2, Mxd1, Mxd4, Myh14, Myo5b, Myo7b, Myzap, Neurl1b, Nlrc4, Nlrp9b, Npas2, Nt5e, Nudt4, Odad1, P2rx7, Paqr9, Pcyt1a,
Pde9a, Pdlim2, Pfkfb3, Phf1, Pim1, Plekhg6, Plgrkt, Plin3, Pmaip1, Pou2af1, Ppm1h, Ppp1r14d, Prkcd, Prkce, Prss30, Ptpre, Ptprr, Pxdc1, Pmp22, Rab30, Reps2, Rhebl1, Rhod, Rhof, Rhog,
Rmdn3, Rnf144b, Rorc, Samd8, Sbk1, Sbno2, Sec24d, Sema6a, Serpinb1a, Skil, Slc16a6, Slc17a4, Slc23a4, Slc25a44, Slc28a2, Slc35e2, Slc35f2, Slc36a1, Slc3a2, Slc41a3, Slc46a3, Slc51b, Slc6a8, Slc7a7, Smad7,
Snrk, Soat2, St6gal1, Stk10, Stx3, Styk1, Themis3, Tlcd2, Tmc5, Tmem150b, Tmem170, Tmem184a, Tmem236, Tmem263, Tmem37, Tnip1, Tprn, Trim15, Ttc22, Ugcg, Unc5cl, Usp37, Vwf, Ypel2, Zc3h12a

Set: Intestinal Following Apc Loss GSE112226 1
Study: GSE112226
